Organism: Homo sapiens
Source: CM4AI KOLF21J CRISPRi Gene Perturbation Atlas, Harmonizome

Up-regulated genes (301):
LBHD1, DIO3, MSLN, C11orf87, MYH7B, PMAIP1, KMO, PRCD, TGM5, PTGDS, VKORC1, SPINK5, TBCC, NYX, FAP, SCGB3A2, CCDC27, PCDHA6, TRAPPC2L, PECAM1, GPR137, DENND2D, LHX4, TMEM79, GARS1,
MSMP, LOC112694756, EXTL1, PHGDH, LMX1B, ATP5F1A, SLC17A6, ROBO3, RAG2, VPS11, RPLP0, ATP6V0A4, VIPR1, RACK1, DEFB134, COLEC10, KCNAB3, WNT3A, ANAPC16, RACGAP1, ADRM1, LEP, PBOV1, TBPL2, RPS8,
FGL2, NFKBIL1, MYOM1, PRSS36, PLAC8, VEZF1, GSTT2B, CREB3L3, RPL39, OVOL1, OFD1, CHST10, AK7, SENP5, TAGLN, RPL15, IGSF10, C2orf72, CDH9, NACA, ROPN1L, PRSS12, TPH1, FAM228A, ITGBL1,
MMP9, SIPA1L2, TG, CELA2A, AMN, TOMM6, SH3KBP1, POLR2M, IFIT2, CHPF2, C1QL3, RHOV, AGR2, ELOVL3, CYP4X1, FGF7, CIROZ, TRPA1, RTN4RL1, DOK2, NDUFA12, CES3, BOK, GLB1L, ZNF214,
MMP25, TDRD9, RPL27, AOC3, CYP1B1, IZUMO1, KCNE4, CYP27B1, PWWP3B, FTCD, FRS3, RPS21, MID2, ETV2, AOX1, SAFB, DNAH1, ACP5, MYMK, TBX22, NAT16, BEAN1, SLC9A7, IL40, STMND1,
CTXND2, HEPHL1, AKR7L, ZNF48, HPSE2, SLC25A34, MAF1, CORO2B, BTG4, GFOD2, RASSF1, ITPA, NUSAP1, OR56A3, SHISA7, IZUMO4, OC90, ASB18, GTF2A1L, HLA-G, MOGAT3, JPH2, TMED3, MMP28, GPR22,
GPR18, BTBD8, PUS7, RPS14, RPL11, IRX4, TTC8, ZC2HC1B, MAB21L3, DND1, POU5F1, NPC1L1, IL1R1, DEFB124, MRPL36, B3GNT9, MAMLD1, SLA2, PANO1, ADGRB1, EGR1, FBXO47, EHHADH, SERPINB11, FXYD2,
IL32, MYH13, EPHA10, SRSF9, CCDC62, ARMC7, VSTM2A, PSMD12, LKAAEAR1, PARP15, A1BG, CLVS2, GDA, LYZL4, CNTNAP3C, LDB3, IL13, HGD, ABCB5, DNAJC28, AKAP1, UCP3, SCN10A, IRF4, SFTPB,
CALY, GRIN2C, NKX6-2, C3orf22, MAGEL2, PSMD13, SETDB1, ATP13A5, EGFL6, ETV7, PIK3CA, SSC5D, HPGD, ZNHIT1, RNF222, MOB3C, COX4I1, APOBEC2, LTB, CRYBA4, KCNG2, FAM229A, PEX12, SGPP2, PPP1R3D,
PNMA1, DRC12, HNF4A, MFSD6L, CACNA1F, CLEC4C, KRI1, HLA-DMB, TCEA1, PI16, PSMB6, GHDC, CARD14, GCM1, DACH1, PLN, PPIA, LHFPL7, OR56A1, SOX13, XKRX, AKR1B15, KRTAP8-1, FAM209B, AKAP14,
LONP1, PTRHD1, IMPDH2, ATP1A4, CRHBP, FRMPD2, PSPN, PGAM2, EPSTI1, LOC124906010, ARID2, IRF8, SLC1A1, LIN37, SLC22A16, CNTN3, NEK6, ZNF792, DCLRE1A, TP63, CCER2, KCNA7, MGARP, CEBPA, TRIML1,
RAB24, AIFM3, CD96, MS4A12, BEST3, FYB1, TNFRSF11B, SLC36A2, ERICH6, GH2, TAL2, EXOSC3, SFMBT2, C3AR1, DHTKD1, SNW1, CLDN18, LEFTY1, CXCR2, UMOD, PKD2L1, BTN3A3, TMSB15B, AQP4, LOC124904542,
ZFP91

Silenced gene: TRMT5
